Organism: Homo sapiens
Source: Harmonizome dataset Carcinogenome Chemical Perturbation Carcinogenicity Signatures
Set type: small molecule perturbation
Association: gene-small molecule perturbation associations by differential expression of gene following small molecule perturbation
Measurement: gene expression by L1000 assay

Increased expression (49):
- ZW10 (zw10 kinetochore protein)
- TSEN2 (tRNA splicing endonuclease subunit 2)
- MAMLD1 (mastermind like domain containing 1)
- ST3GAL5 (ST3 beta-galactoside alpha-2,3-sialyltransferase 5)
- ACLY (ATP citrate lyase)
- ACAA1 (acetyl-CoA acyltransferase 1)
- NFATC3 (nuclear factor of activated T cells 3)
- MTM1 (myotubularin 1)
- IGHMBP2 (immunoglobulin mu DNA binding protein 2)
- ALDH18A1 (aldehyde dehydrogenase 18 family member A1)
- MNAT1 (MNAT1 component of CDK activating kinase)
- CASP7 (caspase 7)
- NOTCH1 (notch receptor 1)
- GRAMD2B (GRAM domain containing 2B)
- PZP (PZP alpha-2-macroglobulin like)
- MORC4 (MORC family CW-type zinc finger 4)
- SLC75A1 (solute carrier family 75 member 1)
- ALG8 (ALG8 alpha-1,3-glucosyltransferase)
- HMGB3 (high mobility group box 3)
- EFCAB14 (EF-hand calcium binding domain 14)
- TMX2 (thioredoxin related transmembrane protein 2)
- NCAPD3 (non-SMC condensin II complex subunit D3)
- ASB7 (ankyrin repeat and SOCS box containing 7)
- RRS1 (regulator of ribosome synthesis 1)
- CAPN7 (calpain 7)
- SLC43A1 (solute carrier family 43 member 1)
- GGCT (gamma-glutamylcyclotransferase)
- PEAK1 (pseudopodium enriched atypical kinase 1)
- THAP12 (THAP domain containing 12)
- CASP8AP2 (caspase 8 associated protein 2)
- WDR33 (WD repeat domain 33)
- NEMF (nuclear export mediator factor)
- ANKRD26 (ankyrin repeat domain 26)
- ABCA3 (ATP binding cassette subfamily A member 3)
- RDX (radixin)
- TMF1 (TATA element modulatory factor 1)
- CLNS1A (chloride nucleotide-sensitive channel 1A)
- STX17 (syntaxin 17)
- MRPL17 (mitochondrial ribosomal protein L17)
- CHRNA5 (cholinergic receptor nicotinic alpha 5 subunit)
- ATP6AP1 (ATPase H+ transporting accessory protein 1)
- MBIP (MAP3K12 binding inhibitory protein 1)
- NARS2 (asparaginyl-tRNA synthetase 2, mitochondrial)
- CYP20A1 (cytochrome P450 family 20 subfamily A member 1)
- ANKRD28 (ankyrin repeat domain 28)
- ALG9 (ALG9 alpha-1,2-mannosyltransferase)
- ZEB2 (zinc finger E-box binding homeobox 2)
- PAXIP1 (PAX interacting protein 1)
- ABI2 (abl interactor 2)

Decreased expression (34):
- MSMO1 (methylsterol monooxygenase 1)
- HMGCS1 (3-hydroxy-3-methylglutaryl-CoA synthase 1)
- RPIA (ribose 5-phosphate isomerase A)
- HEATR1 (HEAT repeat containing 1)
- DSG2 (desmoglein 2)
- GDF15 (growth differentiation factor 15)
- FAIM (Fas apoptotic inhibitory molecule)
- CDPF1 (cysteine rich DPF motif domain containing 1)
- PRSS22 (serine protease 22)
- TIMP1 (TIMP metallopeptidase inhibitor 1)
- SRRD (SRR1 domain containing)
- TRIB3 (tribbles pseudokinase 3)
- ITIH3 (inter-alpha-trypsin inhibitor heavy chain 3)
- BIK (BCL2 interacting killer)
- SUPV3L1 (Suv3 like RNA helicase)
- SH3TC1 (SH3 domain and tetratricopeptide repeats 1)
- ARID5A (AT-rich interaction domain 5A)
- GSTT1 (glutathione S-transferase theta 1)
- NRBP1 (nuclear receptor binding protein 1)
- SLC15A3 (solute carrier family 15 member 3)
- NCF1 (neutrophil cytosolic factor 1)
- TNKS2 (tankyrase 2)
- FAM131A (family with sequence similarity 131 member A)
- RAP1GAP2 (RAP1 GTPase activating protein 2)
- RALGDS (ral guanine nucleotide dissociation stimulator)
- KCMF1 (potassium channel modulatory factor 1)
- AKAP12 (A-kinase anchoring protein 12)
- CCDC81 (coiled-coil domain containing 81)
- GUK1 (guanylate kinase 1)
- MTX1 (metaxin 1)
- TOR1AIP2 (torsin 1A interacting protein 2)
- PRSS8 (serine protease 8)
- AHDC1 (AT-hook DNA binding motif containing 1)
- ARHGEF16 (Rho guanine nucleotide exchange factor 16)

Gene list: CRCGN015_MCF10A.WT.HP_24H:N09
isobutyl nitrite 10.7 um perturbation at 24 h in MCF10A.WT.HP (Carcinogenome)
